Organism: Homo sapiens
Source: Enrichr library LINCS L1000 Chem Pert
Set type: genes differentially expressed after treatment with a drug or compound
Resource: https://clue.io/

Up-regulated or higher (76):
ADH5 AKAP8L ALDH3A2 ALPK3 AMT AMZ2 ANKRD36BP2 APOE APPBP2 ARHGAP35 ATG4B ATP2B2 BSPRY C5 CA14 CACFD1 CCL25 CCR3 CDHR1 CEACAM7 CENPC CEP97 CHAF1B CIB2 CLEC16A
CNGB3 CNTN1 COL11A2 COPZ2 CRKL CYLD DDX4 DHTKD1 DICER1 DMD DTL DVL1 EDA EML3 ERLIN1 FNBP1 FOXC2 GLO1 GULP1 HADHA HFE HSP90B1 HSPH1 IGHM KLHL21
MELK MNAT1 NOTCH1 NQO2 NREP PHGDH PKLR PLXDC1 PLXNA1 POLD4 PTGES PTK2B RBM15B REG1CP RFPL2 RFX1 RIMS2 RITA1 SLC30A10 SMC1A SMG7-AS1 SPAG7 SRC SYNGR3 UBE3B
ZNF586

Down-regulated or lower (38):
ACOX1, ADAM17, ADRA1A, AGPAT1, ALCAM, ANAPC5, ANK2, AOAH, APOA1, BICD2, BTBD7, CAD, CCNC, CD24, CD63, CENPS, CMPK1, COPB2, COPZ1, CPNE3, CTSE, GPR85, IL13RA1, IL16, ITCH,
KAZALD1, KCND3, L1CAM, MAPKAPK2, MYO1F, NRCAM, PLCB3, PPP1CA, PTPN21, RADX, RBPMS, TEAD3, TP53BP1

Gene list: CPC012 VCAP 6H-st056792-10.0
